CRCGN016_MCF10A.WT.HP_24H:L07
Homo sapiens, Harmonizome dataset Carcinogenome Chemical Perturbation Carcinogenicity Signatures

fd & c blue no. 2 99.8 um perturbation at 24 h in MCF10A.WT.HP (Carcinogenome)

Set type: small molecule perturbation
Association: gene-small molecule perturbation associations by differential expression of gene following small molecule perturbation
Measurement: gene expression by L1000 assay

Increased expression (6):
AGR2, USP6NL, PIK3C2B, VGLL4, CCNF, PDLIM1

Decreased expression (10):
GDF15, HMG20B, DYNLT3, TUBB6, RPIA, CCNB2, ANXA2, BPHL, HEATR1, SGK1
